Organism: Homo sapiens
Source: Enrichr library Sciplex Drug Perturbation Signatures 2025
Set type: genes differentially expressed after treatment with a drug or compound
Resource: https://jaspar.elixir.no/

Up-regulated or higher (499):
CEP350, PPIL2, KIFAP3, CDT1, FAM222B, ZMYM4, CEP295, NOP56, KAT6B, PITPNB, NSD2, PSMA3, AARS1, DMD, LONP2, ATF6, ANK1, ERBIN, KIF4A, TBC1D14, LRRC40, PEAK1, XPO4, KLHDC10, EXO1,
NIN, BABAM2, NFATC2IP, KRT8, RECQL5, MARK4, PPM1E, DCAF7, S100PBP, RAB12, WAPL, BRI3BP, TUBD1, TRPM7, CCT7, FDPS, DIDO1, SEPTIN7, PDSS2, NFATC3, FGD6, PTGES3, JUP, FLOT1, STAT3,
PAXIP1, PI4KA, ACO2, TTBK2, TANGO2, ATXN2, OXCT1, CORO1B, TMEM116, ZC3H3, GAPDH, BRCA2, RAB10, METTL8, RPL37, BRD8, KNTC1, LDLR, TPI1, TUBB, RAB3GAP1, SMURF1, FXYD5, VDAC3, NUP210,
MIPEP, UQCRH, THADA, AHCYL2, NAV1, PITRM1, LDHA, UHRF2, MSI2, SEC24C, PRRC2C, HERC1, TNIK, CHD4, KIF13A, NUCKS1, PA2G4, GPBP1L1, KIF18A, PLEC, VPS53, ACTG1, PCNT, PPP1R14C, H1-2,
ANO10, SCAF11, AACS, SLC11A2, POLR3B, NCOA1, TAF15, PSMG4, DPP9, UBE2D2, CHTOP, NFAT5, EFTUD2, CDH12, RCOR1, GPATCH8, IL23R, CCT4, TMEM69, ACADM, AKAP10, ZCCHC7, PPP1CC, TMEM131L, RNF4,
USP37, RIPK1, P4HB, GNB1, FANCB, TRAM2, UBR5, INTS7, CHAF1A, ATL2, TRAPPC9, BAZ1B, ARHGAP11B, MGME1, BZW2, CHST11, XPO7, MSH6, YPEL1, SLC39A8, GPR137, FTL, CAPZB, STK38, FANCA,
YME1L1, SLC25A25, NDUFV3, RAD51, PCM1, ACIN1, CNOT2, ATAD2, TNRC18, RPL14, BCCIP, TRNT1, CBX5, DNAJC1, PACS1, PIK3CA, RNF217, DIAPH3, RTL10, PPP2CB, CALR, UNC45A, ETFA, FKBP14, KDM4B,
OLA1, RIOK3, RPS6KC1, ITPR1, ASH1L, PDE7A, SSX2IP, HECTD4, LMBRD2, ACTN4, SLC3A2, IGSF1, STAT5B, ALMS1, FNIP2, MEIOB, PTPN4, ELOB, STRIP2, PPARGC1B, NVL, H2AC6, KNL1, TEC, MSH3,
BAZ2A, TTLL3, LONRF2, FLAD1, H3C4, RAI1, FARS2, NUP62, AGR2, PHLPP1, H6PD, U2SURP, PCCB, HSDL2, SORCS1, ZYG11B, RSRP1, RHOC, H2BC11, USP32, CCND3, RRP36, SNX9, MMS19, R3HDM1,
VCL, CPPED1, CNST, H2AX, DDX24, XRCC6, UBE2B, GTF2F2, ADD3, NIPBL, WASHC4, WDTC1, LASP1, LMAN1, LDHB, ZRANB2, GABPB2, PHF21A, TCEA1, MINK1, DSTN, BSDC1, ORC5, PPP1CA, LRIG1,
BCL7C, AFG2A, PHF7, FBXL20, MBOAT7, UBC, H2BC8, SRGAP2, FUCA2, SACS, SMG7, SLC17A5, CDC27, HUWE1, HELB, ARID1A, SRSF4, STRBP, EXOC4, KRCC1, WDHD1, CNOT4, NCAPD3, CD53, ARHGAP6,
SCAF8, BCL2L1, TAC4, SASH1, PARP1, RCL1, CLASP2, SERPINA2, ZC3H7B, N4BP2, MND1, MAST2, PHGDH, ELP6, ACSL3, INVS, ACACA, TMCC1, ADGRV1, MBTD1, SERPINB6, HIBCH, LRIF1, USP21, SORT1,
MPHOSPH9, CCSER2, MAP4K3, TAF12, HIVEP1, ZSWIM8, ZNHIT1, STX12, HAT1, IPPK, ACOT8, ELF2, LIMS1, RMDN3, RPL19, TBC1D25, SUPT6H, CDK19, GABPA, LOC112694756, MAP3K2, SFXN1, USP45, TMBIM6, GCLM,
CCDC47, MBNL1, EPB41L3, MNAT1, MTHFR, MACO1, EWSR1, SRPK2, YJU2B, TSLIG1, AFTPH, MRPS18C, ZFYVE16, ERC1, TUSC3, PTK2, ANKRD11, WDR59, SLC25A17, P4HA1, RAB40C, SQSTM1, KIF2C, RHD, AAGAB,
SCAP, MKI67, ACYP2, DYM, YAF2, NDRG3, AP3B1, RINT1, CBR4, ATM, DAAM1, MED14, EIF3J, VPS41, OPHN1, NASP, KDM6A, STIM2, UPF1, IFT88, GOLGA2, INSIG1, TUBA1B, XRCC3, RCC1,
EPB41, CABIN1, DYNC2I1, LRIG2, EIF2AK1, PABPC1, TMCO1, PDLIM5, GALK2, SPTBN1, PTRH2, SFI1, DHCR7, MZT1, KMT2C, LIN52, NUP205, MFSD12, HBG1, DNAH14, APOBEC3C, LSR, CEP85, IDE, SCD,
CSE1L, PDE8A, PPP6R3, RILPL1, UBE2K, PIKFYVE, ASCC3, ING5, RPS6KA5, UPF2, WDPCP, PKM, ELAPOR2, ZNF106, RHOBTB3, ACLY, DOP1A, AHCTF1, YWHAQ, PCSK6, PGPEP1, H4C8, TMEM135, TM9SF3, TRIP6,
RLF, IST1, TRIM44, ZNF652, ASAP1, IRAK4, NECTIN2, OGDH, ZNF804B, RERE, COG5, ANKRD26, ATP6V0A2, SPATS2, RAB2A, GSTP1, ENO1, EXOC5, PDZD8, RPLP1, PHKB, CCT8, TRAF3, CYB5R4, CLSPN,
DNA2, STXBP5, METTL2B, TMEM161A, USP8, CAVIN1, DIS3L, ARL15, DNAJC6, SERPINB9, GLG1, TPX2, GAB2, PRKD2, BRD7, DBF4, AMFR, PRKRA, ARHGAP24, ANAPC10, CTTN, LIN28B, CLTCL1, POM121C, XRN1,
ADARB1, CUL5, SON, SNAP29, MAP2K7, GRB10, ABL1, RHOG, NUDT3, DCTN1, SFTPA2, KIF2A, USP33, CD46, RPL13A, KIDINS220, RALY, ELMOD2, FOXK2, TCAF1, STIM1, TCERG1, IRF3, MIPOL1

Down-regulated or lower (498):
FCHSD2 TMEM63A ATAD5 ZEB2 SLC7A11 UBE4B PIK3R1 BLTP1 NMU FANCC KANSL1 BLTP3A ZNF318 EVL ZSCAN5A GPBP1 MYB XPO5 ECPAS UFD1 QSER1 SCAND3 EIF3M PRKRIP1 CSNK1G2
DNMT3B PROC SUPT3H VPS13C SLCO2B1 DIS3L2 TPM3 USP48 ZFC3H1 PNPT1 UBE2D3 ITCH SRGN CMSS1 UTP20 LONP1 ZBTB38 PIP4K2A RBBP6 ASCC2 ADGRB3 TCF12 RNGTT PTPRJ HSPB1
HIC2 SUCLG2 MACF1 HNRNPH1 PPP1R9B MTDH LARP1 PCDH9 ITGA2B RNF121 FBXO11 PPHLN1 DYNLL1 STMN1 CLIC1 DENND5A XPR1 RPS18 MRTO4 AHSA1 MAP4 SENP7 CSNK2A2 SERBP1 WDR4
YTHDC1 ST8SIA6 CSTF3 PELI1 AP2A2 SAMD4A VIM DCP1A PRKX IARS2 ARRB1 RAD51B FUBP3 SHQ1 KATNA1 HBZ PFKP ARHGAP21 FNBP4 ADNP LRPPRC NCOA3 PAIP2 CD55 EHBP1
ZNF276 PGK1 ZNF148 PPIB ZBTB43 PPARD DCAF6 SMYD4 SND1 RSRC1 FNBP1 RPL18 SYNGAP1 UBE2E1 UBTF PKN2 PIK3CB ABCC1 SSB IQGAP1 TBC1D22A GTF2IRD1 NUP107 ATP2C1 SLC20A2
TFDP1 CHUK SCARB1 CDK17 HSPA5 PRKAR1B TMEM41B NLN SNX29 MIA3 GART LEMD3 CNOT1 LYRM4 JARID2 RABGGTB SSBP3 ZFAND3 MYO3B BAZ2B FAM171A1 BRWD1 RCC2 SLA2 HCFC1
GFOD1 EIF1 ACSL4 USP6NL SCAF4 HNRNPU SERP1 RAI14 FKBP8 PPM1B GALNT5 SYNJ1 CLIP1 CENPC SCMH1 TIMP1 DDX17 TTC17 EZR STAG2 TRIM24 ZDHHC14 RBM15 MYDGF IMMP2L
RUNX1 BCAT1 COMT BMPR2 FBXW2 SLC35D4 RPS2 DIP2B HNRNPLL LMNA CDC42SE2 BCL2L2-PABPN1 UBE3C YY1AP1 QKI TAF2 RPS16 RTN4 NLRP1 EMID1 TYW1 CREB5 HSPA4L GPATCH4 FHIT
PTPN2 TCF3 CDYL KIF15 WNK1 BMAL2 GORASP2 FPGS PPM1F RAPGEF2 RPL23 BACH2 GSE1 MUSK NCOR1 REV3L CDC37 PUS7 PAICS CLASRP FYB1 SPTA1 TRIM56 GPCPD1 RAB7A
CPEB4 SLC38A1 MARCHF6 PRKCA SLC35F5 RNASE3 CARS1 VPS13D TNPO1 AMOTL1 KCTD20 NARS2 ZCCHC10 ZFPM2 PICALM FGF13 HBS1L AKIRIN1 BCAS3 FNDC3B GPN3 AHI1 AUH KDM5A MDN1
LARP4B SPC24 SH3BP5 SF3B1 ROBO2 BRAF CPEB3 WASL PNN RELN NUP214 AGPS FBXO42 HSPD1 TNRC6A NAE1 ZBTB11 UBN2 MRPS25 BCR POGZ COMMD1 MBD5 NCAPG2 UBE2G2
NABP1 TBL1X FOXP1 SLC25A21 PTPN7 PHACTR4 TPM4 KIF21A INTS9 ATP2A3 VTI1A ATF7IP GLB1 GNPDA1 ELP2 RRP1B MARK3 OGT GPC5 KRT18 NPEPPS RYBP ABHD5 PRAME NCKAP1
BUB1 BIN3 NOC2L KANSL3 DMWD ZFYVE28 LAPTM5 CSNK1A1 SETD5 SRSF10 IGF1R TNFRSF10A NFIA TRPC4AP MDH2 HIP1 SMAD3 USP47 ASPH RABGAP1L DMTF1 MAP2K1 ENOSF1 ABCE1 KDM7A
CCNY RNF8 APOE CRADD NIBAN1 NCBP1 FBXW11 ZNF621 ATG7 TFR2 RPL10A PSMD5 SSR3 HDAC8 SOX6 ARMC8 TLE5 MIMS1 ICE1 TBCE NCOA2 PARVB MZF1 ILRUN HS3ST3A1
ADGRE2 TAF1 HSPA9 DNAJC2 RC3H1 C2CD5 RPL38 RDX RPL34 TANK UBR4 ECD SLC6A6 RPAP2 CDC42BPA CERS6 CTPS1 ST6GAL1 CREB3L2 ESRRB ZNF611 LAMP2 RB1CC1 TBL1XR1 PPP6R2
TTC21B ZNF638 CDK13 LYN CASP8 SLC16A1 RPL23A CKB NRF1 POTEF SBNO1 TP53BP2 ABL2 MICAL2 YARS1 PKN3 UBA6 CRKL HADHB UBA52 ANKRD17 TLK1 GALNT15 WWC2 GIT2
STAU2 ZDHHC17 LIN54 THSD4 OSBPL3 TARBP1 CCDC91 CDKAL1 LRP12 DDX6 ARIH1 DPM1 DNPEP RNFT2 KCTD11 AGO2 PDCD11 DGLUCY EIF2S2 FRRS1 PIGU SRP72 ALKBH1 MBNL2 AKAP8L
CEP85L USP25 LCORL MYSM1 GOLGA4 ERCC8 RPLP2 VIRMA CALU POLR1B REPS1 TET1 UBXN4 USP34 CDC14A HSP90B1 GTF3C2 SLC1A5 GAPVD1 ZKSCAN1 CHCHD6 KDM3B PNPLA8 PTPRB RHOH
NEK7 OTUD7B APOC1 ADCY7 MAP1B RAB31 MLXIP APTX MCPH1 UBE3A GFPT1 SEH1L RPL29 RSF1 TMC6 GLS2 GRK3 RPS8 ABCA3 PRKCB PDS5A LRRFIP2 SERINC5 UBR3 MEIS2
KMT2E SINHCAF LTBP1 MSN ACBD6 SLC38A2 TMEM248 ELOVL6 MTREX SMYD3 NUMB FBXL13 FAM13A RAB1A MAPKAP1 MED13 RPS29 ZNRF1 PTBP3 HNRNPF ATF7IP2 ZNF496 HNRNPUL1

Set: K562 PFI-1 100NM 24H
